Organism: Homo sapiens
Source: Harmonizome dataset NIBR DRUG-seq U2OS MoA Box Gene Expression Profiles
Set type: drug perturbation
Association: gene-drug perturbation associations by differential expression of gene following drug perturbation
Measurement: gene expression by RNA-seq

Increased expression (3):
- RPS28 (ribosomal protein S28)
- MYL6 (myosin light chain 6)
- APRT (adenine phosphoribosyltransferase)

Decreased expression (1):
- NSA2 (NSA2 ribosome biogenesis factor)

Set: AC-78-GT35_0.1uM
Dose=0.1uM, (2R)-2-amino-2-methyl-4-(6-propoxynaphthalen-2-yl)butan-1-ol targeting S1PR1 (Novartis, 146680902)
Link: https://pubchem.ncbi.nlm.nih.gov/compound/146680902
